# SPECC1L

Organism: Homo sapiens
Source: CM4AI KOLF21J CRISPRi Gene Perturbation Atlas, Harmonizome

Up-regulated genes (273):
TEAD4, TBC1D3B, ABCC8, MEIG1, SSTR5, CR1, SLMAP, ZAR1, DND1, KRT23, APOD, CNR2, TNIP3, LAMB4, ZNF703, HOPX, AGBL1, ADAT3, AP1S2, SPRR2F, RPP25, AVPR2, SULT6B1, CLCNKA, HRH4,
EPOP, TMEM267, SLC26A1, TNKS2, KISS1R, IMPG2, MAG, METTL21C, GOLGA6L4, PLA2G5, GRB7, SLCO5A1, ANKRD30A, PLEKHA2, ERCC8, CD28, DRC5, SPAG8, SLC25A33, REN, PDS5A, TBC1D10B, NPIPA3, COL19A1, OPRL1,
LCP2, FCAR, LCT, MCCD1, OR13A1, RAB7B, SPATA46, OCIAD1, EBLN2, OR3A1, USP26, IL5, TLDC2, MAPK8IP2, PADI1, MYOZ2, ADAMTSL4, SNRNP200, UPF1, IHO1, LRRC38, UHMK1, FAM216B, CRYGD, AGAP2,
FOXS1, ERVK3-1, ZYG11B, MS4A6E, TEX19, ENPP5, COX11, PARP6, CD93, CALM2, LOC124902436, CPO, SLC6A7, MYO1G, CALML4, OR2V2, CNTN6, PKIA, P2RY2, WFDC10A, ATOH8, MOCS2, CHIT1, LRRC73, DEPTOR,
SEL1L2, LRRC1, SPINK9, SLC16A1, DDX19A, GML, C13orf46, LOC122526780, TMEM40, MPL, SPINK6, RNF39, LGALS2, TMIGD2, DAPL1, SCEL, TBC1D21, SOST, TMEM52B, GCSAML, VPS37C, PIWIL3, TLCD3B, CFHR3, NFE2,
GLTPD2, PERM1, MUC19, EIF2D, MYL9, PSMC4, CCN5, HES4, LY6G5C, ZNF772, THYN1, CABCOCO1, FSHR, SLC4A2, AGTR1, MOCS1, SLITRK5, GJB5, DPPA5, SLX1A, NUDT18, SMIM5, CD160, CNGB1, CLEC18A,
CHAT, MYL6B, STARD6, LMOD2, ROS1, CFC1, MITF, KLHL33, P2RX2, P2RX1, FBXO47, ITPKA, RPL14, PAX2, GSTT4, SYTL4, POTEE, HSPB9, ZCCHC4, GRAMD2A, SLC2A5, PRKD2, CD79A, ASCC1, ZNF354A,
LRRN3, AVPR1B, RAP1GAP, PCDHGA2, NME8, CD5, CFAP157, MYO1A, SCRT2, THRSP, NPFF, OR2H2, LGR6, PCDHB7, CCDC187, NIBAN3, LRRC56, DHH, TOR1A, DHX38, MRPS34, FPR1, SMOC2, MKX, HAS1,
TMIGD3, SYNJ2, PKP1, RIOK1, CORO6, SIRT4, LCN15, FBXO40, MMP10, MYO18B, OR4D2, RORC, TRAPPC3, MEIOSIN, SBDS, OVOL3, IDS, OR10A4, TUSC2, IL19, NWD2, ZPBP, TNFSF10, GREM1, LGALS7B,
ANKRD61, BTN2A1, PIF1, TNFSF8, C5orf46, PNMA5, OCM, C7orf57, HAO2, ENG, HAMP, RGP1, ATP5MG, ADHFE1, FAM240C, GSG1, KLK4, RSPH4A, EID3, SPIC, ISL2, AANAT, SLC25A30, GPR101, ZNF614,
GRAP2, ACER1, SLPI, HTATSF1, EYA1, CHTOP, MYF6, KCNE1, TOP1MT, TBX20, SAXO5, ARL4A, EPPIN, JAML, NPIPA8, SCN10A, EXOC2, P2RX3, NPAP1, TUBA4B, CHP2, SHISA8, C11orf24
